Organism: Homo sapiens
Source: Enrichr library HDSigDB Human 2021
Set type: gene signatures collected for Huntington's disease research
Resource: https://www.hdinhd.org/

Genes (95):
DMRTC1, SLC66A1, SLN, SPAG5, IL18, IFT122, NEK3, FYCO1, NEU2, GOLGA2, TREM2, ATRIP, EPS15, CPD, DYRK1B, KCNH2, PRPF40A, LYZ, LRP11, PDXDC2P, CHIA, HAL, CCL8, USP4, HSPA2,
MYH8, CHIC2, SGK1, LY9, MMP10, RBMX, TMTC1, MID1IP1, H2AC7, ENOX2, CD68, FAM204A, CTSK, SLC23A3, GTF3C4, FBXL13, TSR2, PDLIM2, SEMA3B, LGALS3, CHRNG, MAP3K7CL, PCDHB5, OSBPL10, GCA,
CPNE2, SELENOI, METTL6, KCNC4, TMEM132A, VASH1, UAP1L1, SLC25A33, LAT2, AFMID, VLDLR, IFT70B, PLD3, H2AC4, DMRTC1B, VMP1, HACD1, TDRP, ARMH4, MMP3, GHSR, SPACDR, AP2A1, HDC, H2AC8,
EPN1, KLHL23, CPSF6, TTC7A, PER1, GPNMB, TLE4, ELK4, HOXD8, IRF5, PDXDC1, PMS2, CACNA2D3, MLEC, CNTNAP2, IFT70A, AMHR2, UCHL1, MYL4, PTPRE

Gene list: Genes Up-Regulated In Expression In HSALR 20B Myotonic Dystrophy Mice Treated With ASO 445236 Vs WT Mice GSE38962
Study: GSE38962
